Gene set: K562 MOTESANIB DIPHOSPHATE 1ΜM 24H
Species: Homo sapiens
Database: Enrichr library Sciplex Drug Perturbation Signatures 2025
Set type: genes differentially expressed after treatment with a drug or compound
Resource: https://jaspar.elixir.no/

Up-regulated or higher (498):
RAB1A, HLCS, LOC112694756, ACAD10, TUT7, NFE2L2, FUBP3, LRPPRC, CDC27, EDC3, ASAP1, XKR3, NPLOC4, RPL23, DIPK2A, CTDSPL2, PLOD3, NUCB1, MYO1D, PCGF5, RERG, TBCA, RPAP2, GNPTAB, DYNC2I1,
UBB, SERINC3, ZSWIM8, SOAT1, WDR37, UBE2G1, INVS, KHSRP, CSDE1, PTK2B, CUX1, DNAJC24, RPTOR, GALNT10, RESF1, DNAH14, NIPA1, UHMK1, KIAA0319L, ITFG1, PDHX, SEM1, VCL, GMPR, PABPC1,
RPS28, PDIA6, MUSK, ARHGEF2, UBR3, INTS1, TRPM7, H2AC6, RSRP1, ARHGAP25, NCOR2, GNL1, TBCD, ZCCHC17, CBR4, PTDSS1, PDE7A, RSF1, CENPU, KMT2C, G3BP2, UBE2E1, ACACA, N4BP2L2, LIMD1,
ZNF644, EIF3I, PPARGC1B, MYO9B, HUWE1, ABCC1, VPS13B, HIC2, CEP170, HIRA, PEAK1, KDM5B, XRRA1, TSC1, RAB6A, SF3B3, RARS1, SLC25A17, MYCBP2, MCF2L2, HEATR1, MCM3AP, URM1, CALR, UBR2,
SDHD, SRBD1, EXO1, SNTB2, GON4L, CCAR1, RPLP2, PTGES2, MPHOSPH9, TARS2, UBTF, CENPE, TIMP1, PSMD14, CEP20, RPL5, CDK6, MARCHF7, UBE2K, CCNY, ZNF26, RBM26, KIAA0586, CCDC6, NUDCD1,
WSB1, FLOT2, SMC6, MSMO1, TXLNA, SF1, RAB8B, POLH, KYAT1, ZNF292, SMAD3, CDK19, NUP155, BPTF, EIF5B, AKAP9, SRP72, RIOK3, FBXL12, TMCO1, OSBPL8, SRSF4, NAA11, COLGALT2, NECTIN2,
CCDC32, DNM2, PIGU, ABHD8, RABGAP1L, MAP7D1, CDIN1, ZC3H13, UGGT1, MSI2, CIZ1, ZKSCAN1, GPN2, IL23R, TBCE, KMT2D, NETO2, MAP1B, TRAF3, TMBIM6, RYBP, RBM25, SLC25A12, REV3L, SMG1,
TNFAIP8, GRB2, UCHL5, DLG5, SKAP2, DBT, N4BP2, EP400, PITPNB, AGK, NUP153, MEF2A, UGCG, HM13, RNF34, HMGXB3, FARP2, MAST2, PNKD, XIAP, TAPT1, GLG1, ZEB2, HSPH1, USP21,
FHOD1, RPL7L1, SLC2A13, PPP1R15B, GORASP2, NIPSNAP2, SLC71A2, ACTG1, DHDDS, DCAF6, P4HA1, CCNT1, PARD3B, BMAL2, BCAS3, ATP13A1, GABRG3, TTC27, KRT19, RAB14, ANAPC5, ARL15, NEMF, HDAC1, SRPK2,
GOLM2, HERC4, APOC1, ENSA, UBE2H, PIP4K2A, DIXDC1, ATP6V0A1, PPFIA1, ENO1, OSTC, MPDU1, DLGAP3, SRP54, FBXO11, ANKRD12, KPNA6, EPRS1, PIGL, CHD1, CDK17, RPL14, GNAQ, CDC42SE1, FARS2,
TRAPPC12, MICAL3, KCTD20, PRRC2B, MYEOV, ANKRD28, TRIR, FAM20B, RAB5A, NEK1, BMP2K, NUCB2, SLC16A1, PLEKHH2, POU2F1, KIAA1328, KIFC3, ERBIN, TMEM41B, GPR137, SMARCA4, MTMR3, NCOA1, ISG20L2, HNRNPA2B1,
ACYP2, MRPL13, SSBP3, COPB2, MEF2C, PRPF38B, COMMD1, NIBAN1, MAPK14, CTNNBIP1, CA8, U2SURP, TMC6, ADNP, LBR, ZNRF1, BIRC6, KDM7A, HBE1, CYRIB, PTK2, AIFM1, NDE1, MTHFD1L, NEK7,
HIVEP1, DHX36, YTHDF2, GALNT2, EHMT1, LRCH3, FBXL17, CCNL2, CALU, STAU2, P2RX1, SLC44A5, ATAD2, NMT1, SLC6A4, GPR158, USP34, ITPR1, MIA3, PLXNB2, CD46, RPS9, AHNAK, PACS1, VTA1,
TAOK1, NCK1, CCM2, MCM8, PLIN3, MARK3, VMP1, CSPP1, ISYNA1, ASXL2, GNB1, ARHGEF11, UQCRH, SPTA1, GTF2A1, ZBTB40, NUP54, FLNA, BCAT1, NUP43, WAPL, TAGLN2, TRNAU1AP, ZMYND8, ALPK1,
CLNS1A, RPL10A, PRKDC, CCNA2, ATP2A2, ZMYND11, SLC5A3, ZNF445, TRRAP, FTL, ARFGEF1, USP54, MIB1, ZC3HC1, EBNA1BP2, DPH6, IGF2R, BDP1, GLCCI1, LDAH, CMIP, LRRFIP1, LCOR, UBE2B, ZYG11A,
RPS18, BRD7, POGLUT3, OTUD5, CHD4, PLCL1, PIK3CB, RNF4, ARTN, PRKRA, RPS8, SCAF11, STXBP5, SUGP1, NUS1, MAPRE3, STAT3, COQ8A, CRLF3, RPS6, IQCB1, COG5, TRPS1, CLEC16A, EIF3A,
ROCK2, SMCHD1, CREBRF, EIF3J, SETX, DDB1, TMEM94, CLIC1, GOLGA4, SMAP1, TMED2, CDK13, MAP2K1, WDR44, USP9X, CMBL, EXT1, ST7L, GNPDA1, FTH1, PI4KA, BCAP29, OCIAD1, SNX27, CERT1,
PTPRA, GGNBP2, NLK, DNAAF9, KIF1B, NSMCE2, XRN1, MECP2, SNU13, FGD4, SFSWAP, SRGAP2, RTCA, RRBP1, RBM12B, NBPF11, AKAP1, PARN, RFC5, EZH1, ZCCHC7, PCED1B, FYN, MBNL1, HS2ST1,
DKC1, ZYG11B, TRIM37, TSPAN14, AHI1, KDM2B, PCBP2, SSB, CERS6, ACBD3, MRTFB, TMEM267, NUCKS1, KDM6A, IQGAP1, POLR2E, STRN, ZC3H7B, CNTROB, UBE3A, SUSD1, LTBP1, CLIC4, HLTF, NASP,
SCAP, MRPL3, NDUFA5, RHOBTB3, ADH5, EPB41, PLEKHA2, THRB, RNF24, HBA1, AGAP1, ITGA2B, CD84, NFAT5, B3GALNT2, RPL21, YIF1B, TTF1, PCSK6, PHGDH, MTMR4, SLC6A8, SON

Down-regulated or lower (498):
AAGAB, AARS1, AATF, ACBD6, ACTN4, ADAM17, ADAMTS14, ADCY7, ADD3, ADGRB3, ADGRE5, ADGRV1, AFF1, AGO1, AGO3, AGPAT4, AGPAT5, AGPS, AHCYL2, AIG1, AKAP11, AKIRIN1, ALDH1A2, ALG13, ANGPT1,
ANK1, ANK3, ANKIB1, ANKRD13C, ANKS1A, ANTXR2, AOPEP, APOE, APTX, ARHGAP11A, ARHGAP18, ARHGAP21, ARHGAP24, ARID1A, ARIH1, ARL6IP6, ARMH3, ASH1L, ASPM, ATAD3A, ATG5, ATL2, ATP11A, ATP13A3, ATP1B3,
ATP5MF, ATP6V0A2, ATP6V0E1, ATXN7L1, BAZ2B, BCL2L1, BLM, BLMH, BRAF, BRIP1, BTBD7, BZW2, CAPN7, CBFA2T2, CBFA2T3, CBL, CCDC138, CCND3, CCT4, CCT5, CD2AP, CD44, CD55, CD81, CDC123,
CDC42BPA, CDCA2, CDK8, CENATAC, CENPB, CENPF, CEP128, CEP85, CEP85L, CFAP161, CFAP20DC, CFH, CHD8, CLASP2, CLIP1, CLIP2, CLTC, CMSS1, COMT, COP1, COPS3, COX8A, CR1L, CRADD, CREB3L2,
CREBBP, CRK, CSE1L, CSNK2A2, CTBP2, CTNNA1, CTSA, CUL1, CWF19L2, CYTH3, DAPK1, DARS1, DDX17, DDX50, DENND5A, DGCR2, DHCR7, DHX15, DLG1, DNAJC1, DNAJC8, DNMT3B, DOCK11, DOCK9, DPP8,
E2F3, ECE1, ECPAS, EEF1D, EHBP1, EIF2AK3, EIF4B, EIF4G1, EIF4G2, ELOVL5, ELOVL6, EML4, ENOSF1, ENPP3, EPB41L2, ERCC8, ETFA, EVI5, EWSR1, FAM135A, FAM13A, FAM168B, FAM171A1, FAM193A, FANCC,
FANCI, FANCL, FARSB, FBXO34, FBXW7, FDPS, FGF13, FHIT, FLT1, FNBP4, G2E3, G3BP1, GALNT11, GALNT5, GAN, GAPDH, GART, GATA1, GBE1, GGA2, GNGT1, GOLPH3, GPBP1L1, GPC5, GPHN,
GRK3, GTF2E2, GTF2F2, GTF2IRD1, H2BC11, H3-3B, HACD3, HAT1, HBG1, HDAC2, HDLBP, HEPH, HERC1, HIPK2, HNRNPD, HNRNPF, HPCAL1, HSP90AA1, HSPA5, IBTK, IFT88, IGF2BP3, ILF3, ILRUN, IMMP2L,
IPO9, ITFG2, JAK2, KANK2, KANSL1, KAT2B, KAT6A, KAZN, KDM5C, KIAA1958, KIF2A, KMT2A, KNL1, KPNB1, LARS2, LASP1, LDHA, LDHB, LDLR, LIN28B, LMBR1, LNPK, LPIN1, LSM8, LYN,
LYRM4, MACF1, MACO1, MACROD1, MADD, MAGT1, MAML2, MAN1A1, MAN1A2, MAP3K14, MAP3K2, MAP3K20, MAP4K5, MARCHF3, MARF1, MASTL, MBD4, MBD5, MBOAT7, MCFD2, MED13, MED15, MGRN1, MIPOL1, MKLN1,
MLXIP, MPZL1, MRRF, MTFR1, MTREX, MYB, MYBL2, MYSM1, NAA15, NAE1, NARS2, NAV1, NCAM2, NCKAP1, NCOA3, NDRG3, NF1, NFE2L1, NFIA, NMU, NR6A1, NSA2, NSUN2, NUMB, NUP210,
NUP98, OSBP, OSBPL6, OXR1, P4HB, PACSIN2, PAFAH1B1, PANK3, PCDH9, PCSK7, PDE3B, PDE4DIP, PDIA5, PDSS2, PFKFB3, PFKL, PHF3, PI4KB, PIBF1, PICALM, PIGN, PITPNA, PKM, PKN2, PLOD1,
POLE2, POLK, PPIB, PPIL2, PPIP5K2, PPM1E, PPM1F, PPP1CB, PPP1CC, PPP1R9B, PPP2R2A, PPP2R5E, PPP6R2, PRELID2, PREX1, PRKAR1B, PRKCA, PRMT2, PRR16, PSMA1, PSMB3, PSMB7, PSME4, PTBP2, PTDSS2,
PTPN7, PUM1, PUS7, R3HDM1, R3HDM2, RAB10, RAB11FIP1, RAD23A, RAD54L2, RAD9A, RAI14, RANBP10, RANBP9, RANGAP1, RASSF3, RBBP6, RBM15, RBM33, RCOR1, RELN, RFC2, RFX2, RHEB, RHOT1, RICTOR,
RIPK1, RIPOR3, RNF111, RNF126, RNF130, RNF169, RNF19A, RNF214, RNGTT, RNPS1, ROCK1, RPL11, RPL18, RPL22, RPL36, RPL37A, RPL38, RPL7A, RPN2, RPS23, RPS4X, RPS6KC1, RPS7, RRAS2, RTN3,
RTN4, RUNX1, S100PBP, SAFB, SATB2, SCD, SCFD2, SCG3, SCN9A, SEC11A, SEC14L1, SECISBP2L, SEH1L, SEMA4B, SENP5, SERPINB6, SETDB1, SFMBT2, SFPQ, SGMS1, SIK2, SIPA1L3, SLAIN2, SLC12A2, SLC12A9,
SLC1A5, SLC20A1, SLC25A21, SLC2A1, SLC39A14, SLC6A6, SLCO2B1, SMARCC1, SMIM44, SMOC2, SNAPC3, SNX24, SNX6, SOS1, SPAST, SPATS2L, SPG11, SPG7, SPTBN1, SSR1, SSR2, ST6GAL1, STEAP1B, STON2, STRBP,
STRN3, SUGP2, SUPT6H, TAF15, TASOR2, TCERG1, TCF12, TCF3, TENM1, TESC, TET1, TET3, TFPI, TFRC, THOC2, TIMM23B, TJP1, TM9SF2, TM9SF4, TMCC1, TMEM131L, TMEM181, TMOD3, TMSB10, TNIK,
TOP3A, TOP6BL, TPGS2, TPX2, TRAK1, TRAM1, TRAPPC10, TRAPPC8, TRAPPC9, TRIM28, TRPC4AP, TSC22D4, TSEN2, TSLIG1, TUBB, TXNRD2, TYW1, UBAP2, UBC, UBE2M, UBE2R2, UBE3C, UROD, USP37, USP48,
VDAC3, VPS13D, VPS8, VRK1, WASL, WDR11, WDR27, WDR59, WNT5B, WTAP, WWOX, XPO1, YARS2, YES1, YME1L1, ZBTB38, ZCCHC10, ZDHHC20, ZFPM2, ZNF106, ZNF496, ZNF609, ZRANB3
